Gene set: BRD-K69840642_HDAC6 inhibitor ISOX_NCIH508_6.0_h_10.0_um
Species: Homo sapiens
Database: Harmonizome dataset LINCS L1000 CMAP Signatures of Differentially Expressed Genes for Small Molecules
Set type: small molecule perturbation
Association: gene-small molecule associations by differential expression of gene following small molecule perturbation
Measurement: gene expression by L1000 assay

Increased expression (109):
- 1060P11.3
- ABAT (4-aminobutyrate aminotransferase)
- ACOT7 (acyl-CoA thioesterase 7)
- ADD3 (adducin 3)
- AKAP12 (A-kinase anchoring protein 12)
- ALDOC (aldolase, fructose-bisphosphate C)
- ANXA6 (annexin A6)
- APLP2 (amyloid beta precursor like protein 2)
- ARHGAP29 (Rho GTPase activating protein 29)
- AZGP1 (alpha-2-glycoprotein 1, zinc-binding)
- BLVRA (biliverdin reductase A)
- BNIP3L (BCL2 interacting protein 3 like)
- BSG (basigin (Ok blood group))
- CD99 (CD99 molecule (Xg blood group))
- CDKN1A (cyclin dependent kinase inhibitor 1A)
- CEBPB (CCAAT enhancer binding protein beta)
- CGRRF1 (cell growth regulator with ring finger domain 1)
- CHI3L1 (chitinase 3 like 1)
- CITED2 (Cbp/p300 interacting transactivator with ED-rich tail 2)
- COMP (cartilage oligomeric matrix protein)
- CORO1A (coronin 1A)
- CRIP1 (cysteine rich protein 1)
- CRIP2 (cysteine rich protein 2)
- CYFIP2 (cytoplasmic FMR1 interacting protein 2)
- DHRS2 (dehydrogenase/reductase 2)
- DLK1 (delta like non-canonical Notch ligand 1)
- DMXL2 (Dmx like 2)
- DNAJC6 (DnaJ heat shock protein family (Hsp40) member C6)
- EFHD1 (EF-hand domain family member D1)
- ENAH (ENAH actin regulator)
- ENPP1 (ectonucleotide pyrophosphatase/phosphodiesterase 1)
- EPHX1 (epoxide hydrolase 1)
- FADS2 (fatty acid desaturase 2)
- FADS3 (fatty acid desaturase 3)
- FAM117A (family with sequence similarity 117 member A)
- FKBP1B (FKBP prolyl isomerase 1B)
- FN1 (fibronectin 1)
- GADD45B (growth arrest and DNA damage inducible beta)
- GCH1 (GTP cyclohydrolase 1)
- GLRX (glutaredoxin)
- GNAI2 (G protein subunit alpha i2)
- GRB7 (growth factor receptor bound protein 7)
- HAL (histidine ammonia-lyase)
- HGF (hepatocyte growth factor)
- HLA-DQB1 (major histocompatibility complex, class II, DQ beta 1)
- HMOX1 (heme oxygenase 1)
- HSPA2 (heat shock protein family A (Hsp70) member 2)
- IDH1 (isocitrate dehydrogenase (NADP(+)) 1)
- IFI27 (interferon alpha inducible protein 27)
- IFI6 (interferon alpha inducible protein 6)
- ITM2A (integral membrane protein 2A)
- ITM2C (integral membrane protein 2C)
- KCNMA1 (potassium calcium-activated channel subfamily M alpha 1)
- LAMP2 (lysosome associated membrane protein 2)
- LDOC1 (LDOC1 regulator of NFKB signaling)
- LGALS1 (galectin 1)
- LMO3 (LIM domain only 3)
- LPIN1 (lipin 1)
- MAGEB2 (MAGE family member B2)
- METRN (meteorin, glial cell differentiation regulator)
- MT1E (metallothionein 1E)
- MT1G (metallothionein 1G)
- MT1H (metallothionein 1H)
- MT1X (metallothionein 1X)
- MT2A (metallothionein 2A)
- MXI1 (MAX interactor 1, dimerization protein)
- MYBL1 (MYB proto-oncogene like 1)
- NOSIP (nitric oxide synthase interacting protein)
- NT5E (5'-nucleotidase ecto)
- OAT (ornithine aminotransferase)
- OGA (O-GlcNAcase)
- OPTN (optineurin)
- OSTM1 (osteoclastogenesis associated transmembrane protein 1)
- PAPSS1 (3'-phosphoadenosine 5'-phosphosulfate synthase 1)
- PCK1 (phosphoenolpyruvate carboxykinase 1)
- PCMT1 (protein-L-isoaspartate (D-aspartate) O-methyltransferase)
- PLA2G15 (phospholipase A2 group XV)
- PLAU (plasminogen activator, urokinase)
- PNMA2 (PNMA family member 2)
- PPP1R3C (protein phosphatase 1 regulatory subunit 3C)
- PRKACB (protein kinase cAMP-activated catalytic subunit beta)
- PTGER4 (prostaglandin E receptor 4)
- RAD9A (RAD9 checkpoint clamp component A)
- RAMP1 (receptor activity modifying protein 1)
- RAP1GAP (RAP1 GTPase activating protein)
- RNASE1 (ribonuclease A family member 1, pancreatic)
- RTN3 (reticulon 3)
- SCPEP1 (serine carboxypeptidase 1)
- SERPINA5 (serpin family A member 5)
- SERPIND1 (serpin family D member 1)
- SERPINE2 (serpin family E member 2)
- SERPINI1 (serpin family I member 1)
- SLC1A1 (solute carrier family 1 member 1)
- SRPX (sushi repeat containing protein X-linked)
- STK17A (serine/threonine kinase 17a)
- TAX1BP1 (Tax1 binding protein 1)
- TBPL1 (TATA-box binding protein like 1)
- TCFL5 (transcription factor like 5)
- TENT5A (terminal nucleotidyltransferase 5A)
- TKTL1 (transketolase like 1)
- TOB1 (transducer of ERBB2, 1)
- TRAK2 (trafficking kinesin protein 2)
- TSPAN7 (tetraspanin 7)
- TUBA1A (tubulin alpha 1a)
- TUBB2A (tubulin beta 2A class IIa)
- TUFT1 (tuftelin 1)
- VAT1 (vesicle amine transport 1)
- VIM (vimentin)
- VNN1 (vanin 1)

Decreased expression (85):
A2M, ADGRE5, ADORA2B, ALDH3A1, ANXA3, C6orf62, CA12, CCND2, CDKN1B, CEACAM5, CHD7, CIAPIN1, CRIM1, CYC1, CYP1B1, CYP4B1, CYTIP, FABP4, FBXO21, FERMT1, FHL2, FOSL1, GPX2, GTPBP8, IFI16,
IFRD2, IGHM, ITGA6, KCNK1, KEAP1, KLF5, KPNB1, KRT13, KRT14, LAP3, LCN2, LPL, LTF, MAFF, MARCKS, MECOM, MET, MICALL1, MRPS18B, MYC, NFKB1, NRIP1, OBSL1, P4HTM, PCNA,
PECAM1, PHLDA1, PLBD1, PLK1, POLR3E, POU2AF1, PPARG, PSCA, PUF60, RAD23B, RBPMS, RCN1, RPS11, SINHCAF, SLC35F2, SLIT2, SLPI, SPR, SPRY2, SUV39H1, TBC1D9, TLCD3A, TMBIM4, TNS3, TRIM29,
TSEN2, TSPAN12, TWF1, TYMS, UPK1B, USP1, USP22, XBP1, YWHAE, ZBTB38
